Tgf-Beta-Activated Cetuximab Preclinical Neck GSE143279 1
Mus musculus, Enrichr library RNAseq Automatic GEO Signatures Mouse

Study: GSE143279
Set type: genes differentially expressed between conditions of a GEO RNA-seq study

Up-regulated or higher (250):
2510009E07Rik, Abca1, Abhd12, Acp2, Acp5, Adam8, Adcy7, Ahnak2, Akr1a1, Aldh2, Anpep, Anxa3, Anxa4, Anxa5, Aph1c, Apoe, Arhgap25, Arpc5, Asah1, Atf3, Atp1a3, Atp6ap1, Atp6v0c, Atp6v0d2, Atp6v1a,
Atp6v1b2, Atp6v1g1, B4galt6, Bcl2a1b, Blnk, C3ar1, Cacna1a, Cadm1, Cd22, Cd300a, Cd300lb, Cd48, Cd53, Cd59a, Cd63, Cd68, Cd83, Cd84, Cerk, Chst11, Clec7a, Cln8, Coa5, Creg1, Cst3,
Cstb, Ctsa, Ctsb, Ctsd, Ctsl, Ctso, Ctss, Ctsz, Cyba, Cybb, Cyp4v3, Daglb, Dcstamp, Dennd11, Dnajb14, Dnajc12, Dnase1l1, Dnase2a, Dtx4, Ebp, Emp3, Ephx1, Etv3, Fabp5, Fam174a,
Fam20c, Flvcr1, Fnip2, Ftl1, Galc, Gdf3, Ggh, Gla, Glo1, Gm20056, Gm2a, Gns, Gpnmb, Gpr137b, Gpr155, Gpx1, Gusb, Gyg1, H2-D1, H2-M2, Hexa, Hexb, Hsd17b11, Hvcn1, Id2,
Idh1, Il1rn, Il7r, Isoc1, Itgad, Itgax, Itgb2, Itgbl1, Kbtbd7, Kcnn4, Klc4, Lamp1, Leprotl1, Lgals3, Lhfpl2, Lipa, Lmbrd1, Lonrf3, Lpl, Lrpap1, Ly9, Lyz1, Lyz2, Man1c1, Man2b1,
Map6, Mdfic, Metrnl, Mfge8, Mfsd1, Mfsd11, Mfsd12, Mmgt2, Mmp12, Mmp19, Mpeg1, Mrgpre, Msmo1, Msr1, Psap, Mthfs, Myo16, Myo1e, Naglu, Nceh1, Nipal3, Nipsnap3b, Npc1, Npc2, Tec,
Nt5dc3, Olfml3, Ostm1, Oxct1, P2rx4, Padi2, Pianp, Pla2g7, Plek, Plekhb2, Plekhf2, Plekhm1, Plin2, Plxdc1, Plxnc1, Ppt1, Prkcb, Prr13, Rab7b, Rab8b, Rassf3, Rcbtb2, Renbp, Retreg1, Retsat,
Rfk, Rftn1, Rgs1, Rnd2, Rnf13, Rnh1, S100a1, Cd36, Scpep1, Sdcbp, Serpinb6b, Aig1, Sgpl1, Spp1, Sirpa, Skap2, Slamf7, Slc11a1, Slc15a3, Slc27a1, Slc37a2, Slc3a2, Slc48a1, Slc66a3, Lat2,
Slc9d1, Smim14, Smoc2, Smpdl3a, Soat1, Xdh, Sowahc, Spcs1, Srxn1, St6galnac4, Stap1, Steap3, Stom, Stra6l, Stx7, Sumf1, Syngr1, Syt11, Tbc1d4, Tent5c, Tgfbr1, Ticam2, Timp2, Tm4sf19, Tmcc3,
Tmem135, Tmem19, Tmem50a, Tnfaip8, Tnfsf12, Tnfsfm13, Tns3, Tollip, Tpp1, Trem2, Trf, Ttc33, Txn1, Txnrd1, Tyrobp, Uap1l1, Ubl3, Ugt1a7c, Vwa5a, Wsb2, Xlr, Xylt1, Zfand2a, Zfp791, Zfp874b

Down-regulated or lower (250):
Actb, Afap1l1, Ahdc1, Aldoa, Anks4b, Ap3s1-ps2, Arhgap21, Bnc1, Atg9a, Atp12a, Atxn2l, Bean1, Bnip3l-ps, Btbd10, Ca2, Caln1, Card10, Carm1, Cask, Cbx1, Ccdc116, Ccdc92, Ccni, Ccnjl, Cdh3,
Cdk16, Chd3, Chek1, Clca2, Clk3, Cntnap1, Cntrob, Col17a1, Col27a1, Cpm, Csnk1e, Ct55, Dazap1, Ddit4, Ddx39b, Dock6, Dock9, Dusp10, E2f4, Edc4, Efnb1, Egln3, Egr4, Eml6, Eno2,
Erg, Esm1, Ets1, Fank1, Fosl1, Foxm1, Fscn1, Galnt18, Gas2, Gjb4, Gm11597, Gm11604, Gm12015, Gm12138, Gm12286, Gm12684, Gm12844, Gm13136, Gm13882, Gm14057, Gm14536, Gm15009, Gm15027, Gm15190, Gm16439,
GM20721, Gm2810, Gm29808, Gm3150, Gm3671, Gm4812, Gm5049, Gm5276, Gm5507, Gm5710, Gm5732, Gm5787, Gm5863, Gm6352, Gm6375, Gm6863, Gm6944, Gm7206, Gm7278, Gm7312, Gm7332, Gm8494, Gm8941, Gm8957, Gm9120,
Gm9369, Gnb3, Golga7b, Gpi-ps, Gpr4, Grb7, Gtpbp2, Hapln4, Has3, Hephl1, Hmgxb3, Hspe1-ps2, Itga2, Itga3, Itpr3, Ivns1abp, Jarid2, Kat2a, Kcnq1, Kdm3a, Kdm5b, Klf7, Large2, Lcat, Ldb1,
Lrrc75b, Lsm12, Fez1, Map3k20, Mark4, Mctp2, Mdfi, Med24, Mest, Micall1, Mink1, Mogat2, Mov10, Mpp3, Msantd3, Msh5, Msl1, Myh9, Myo19, Myo1b, Myzap, Ncapd2, Nelfcd, Nme4, Nono,
Nova2, Npepps, Nrbp1, Nsd2, Nt5c3b, Nup54, Ola1, Patl1, Pcsk9, Pcx, Pde7a, Pfn1, Pgk1-ps3, Pgm2, Phb2, Phka1, Phlda1, Pif1, Pitpnm1, Pitpnm2, Pkm, Plcb3, Plcg1, Plekhg5, Plxna3,
Polg, Ppl, Ppm1g, Ppm1j, Ppp1r14c, Ppp2r2a, Prkd2, Prpf40b, Psma7, Pgf, Pttg1, Rara, Rbfox2, Rbm3-ps, Rbm38, Rbp1, Rcor2, Rgs9, Rhbdf1, Rhcg, Rin1, Rnps1, RP23-99B10.5, Rpl17-ps5, Rps7,
Rtkn, S100a3, S100a6, Sars1, Scaf4, Sem1, Sema3f, Sema6d, Serinc2, Setd5, Sh2d5, Shroom2, Slc20a1, Slc2a1, Slc2a3, Slc7a5, Smarce1, Smtn, Snca, Snrnp40, Spata20, Spns2, Spry2, Srp9, Srsf4,
Stc1, Steap1, Stub1, Syt7, Tcf3, Tcf7l1, Tenm2, Tmem63b, Tmsb10, Tnfaip1, Tpbg, Ttc9, Ube2h, Vars2, Vegfa, Vegfb, Vegfc, Wdr13, Wdr54, Wdr59, Wnt10a, Wsb1, Ywhae, Zfp13, Zfp7
